Organism: Homo sapiens
Source: Harmonizome dataset CM4AI KOLF21J CRISPRi Gene Perturbation Atlas
Set type: gene perturbation
Association: gene-gene perturbation associations by differential expression of gene A following perturbation of gene B
Measurement: gene expression by RNA-seq

Increased expression (234):
NAPSA, PAX8, C6orf58, SIGLEC1, SIGLEC7, LRG1, GRIA2, SSTR3, OR52E8, CA1, GJB1, IL5RA, WDR87, SLC26A4, CTRL, LIPH, MAGEA3, DCAF4L1, NDST4, TMEM151A, SOX18, PTGFR, NRROS, HAS1, CDRT15,
OIT3, NMUR2, SLC10A6, FGF6, CCDC83, RASGRF1, CD22, CLEC2A, SP6, KLLN, SFTPB, PCDHB6, C1orf146, RGPD1, KCNE1, CELA1, GMNC, WNT8B, ATOH1, ZC3H11B, ALB, ACKR5, HAO2, SCEL, GPR35,
ADGRG3, SRGN, FIMP1, PDF, WNT16, XKR3, TBXT, TAFA3, CIMAP2, TEX50, H2BK1, MCTS2, RHEX, SMIM35, CBY2, DEFB131B, CFAP97D1, SPATA22, CCDC42, DLK2, CCDC17, PTPRH, ECT2L, IMMP1L, FPR2,
FPR1, COL19A1, TMPRSS11F, ABCC2, AMBP, CATSPERH, SAA1, MS4A13, FOXI2, PIWIL3, C1QL2, ESR1, MIP, IL5, FLT3LG, INHBC, PDCL2, HSPA1L, NOX1, KLHL41, CALHM2, SERINC4, C11orf16, CD53, CYS1,
TTC9B, ANKRD61, S100Z, BRDT, MRLN, TCEA3, EDN2, EDN1, ISL2, KCNS1, C11orf91, C11orf96, DRD4, FBXO47, BHMT, IL24, LAMB4, WNT10B, LMX1A, PLA2G5, TMEM255A, SLC17A6, ITGAD, GPR149, ORM2,
EGR3, KLK5, CFAP47, PTPN22, TSR1, SIGLEC16, CDH17, OTOP2, PSG9, BCL2A1, RTN4RL1, LANCL3, CYBB, PHOSPHO1, GCM2, DAND5, OXER1, TBPL2, NUTM2D, CHAD, MMP13, TCF21, GALNT5, SPNS3, TMPRSS13,
LRRC36, PRR15L, PPP1R3G, FOXG1, SYTL4, NPAS4, CDH6, LINC02762, ABO, CEACAM19, NXNL2, DUSP9, ECD, BEX4, RFTN1, UBXN6, P3H4, RASGRP1, MED11, RPL32, DPP9, EDEM3, TGFB2, TNFRSF18, MEAF6,
ATP5MC3, FAM241B, TARDBP, CALM1, IFT43, CERS4, JUND, NAA20, KLF12, AGBL2, HOMER1, PCDHGA2, NXPH3, EYS, SLC17A5, CLDN3, LGR4, OTUD3, UBE2Q1, TLE5, RPRD2, C20orf96, OSCAR, HEXB, SPOUT1,
SMAD6, CRAMP1, RNF144A, BCL2L2, ADGRD2, SYT10, ZFAND2A, POP4, HEXIM1, SPINDOC, LRATD1, SATB1, MFAP3, PHLDB2, KIAA0513, PRMT2IP, MAP1B, FRMD4B, ZNF20, REC8, NAA16, HMCN2, FLII, RABEPK, PABPN1,
COPS2, LONP2, MEX3B, RPL35, EIF2S3, ZNF260, SPCS3, CEP44, RNPEP

Decreased expression (126):
RIPPLY2, TP53INP2, SLC8A3, BNIPL, ADCY10, ADM5, WSCD2, DENND1A, EFEMP2, MMP28, DNMT3B, FCGR2A, FOXP3, RUNX3, PRB2, SPDYE2B, PSORS1C2, POU5F2, GTSF1, SLC28A1, TNS2, C2CD2L, SERPINE1, HGD, CXCL1,
BTN1A1, EGFLAM, PIRT, RNF39, CLCF1, RASL10A, TWIST1, ICAM5, PRSS53, SPTBN5, MPIG6B, PLPP4, HTR3E, SAXO5, MAP6, KLF1, MDGA1, TMEM204, IHO1, CRHR1, PCDHAC1, NAV3, MEIS1, CSAG3, ARHGAP15,
CFAP73, TRIM41, NLRC5, GSG1L, GANAB, GDF15, DNM3, FTH1, APLP2, FBXL19, BSCL2, BAZ2B, PPP1R35, ZNF337, TATDN1, COL5A3, PDCL3, GAL3ST4, LIG3, URI1, CDAN1, ARFIP1, CTSZ, FGF16, KLRB1,
RGN, SNX4, PCDHGB6, AK2, HEMK1, USP34, BOLA2B, RIDA, ZFR2, IDH3B, ABHD17A, GSR, RFC5, REEP2, STARD9, PELI3, UBE2E1, PMFBP1, GLB1L2, TLCD2, LHCGR, GABRG1, RUNDC3A, B4GALT5, RBM44,
TFEB, FCSK, SLC35G2, TMEM237, ARSA, MATCAP2, LRRC66, NOXRED1, NSL1, CCNY, CHST1, ALDH5A1, ZNF112, PDGFB, C19orf25, ARL2, SACS, ADAMTS20, TUFM, GATC, RAB13, UTP15, GPBP1L1, ZNF557, MAOB,
FGF22

Set: SSTR1
somatostatin receptor 1. Somatostatins are peptide hormones that regulate diverse cellular functions such as neurotransmission, cell proliferation, and endocrine signaling as well as inhibiting the release of many hormones and other secretory proteins. Somatostatin has two active forms of 14 and 28 amino acids. The biological effects of somatostatins are mediated by a family of G-protein coupled somatostatin receptors that are expressed in a tissue-specific manner. The protein encoded by this gene is a member of the superfamily of somatostatin receptors having seven transmembrane segments. Somatostatin receptors form homodimers and heterodimers with other members of the superfamily as well as with other G-protein coupled receptors and receptor tyrosine kinases. This somatostatin receptor has greater affinity for somatostatin-14 than -28. [provided by RefSeq, Jul 2012] (NCBI Entrez Gene Database, 6751)
